Organism: Homo sapiens
Source: Harmonizome dataset LINCS L1000 CMAP Chemical Perturbation Consensus Signatures
Set type: small molecule perturbation
Association: gene-small molecule associations by differential expression of gene following small molecule perturbation
Measurement: gene expression by L1000 assay

Increased expression (181):
PRRX1, TFCP2L1, EMP2, CREBZF, ACTA2, HCCS, PRPF40A, VANGL1, KPNA2, FOXC1, MARCHF6, CTTN, HTRA1, TRAK1, CCN2, CKS2, STARD7, OSBPL1A, BAZ1A, LYPLA1, QKI, CBFB, BZW1, GHR, NOX4,
CCDC102B, ADGRL3, PBK, ADORA3, THBS2, GTF2H2B, CROT, NSUN6, SUZ12, ENY2, PRPSAP1, PTPRK, PHLPP2, DLG5, VDAC2, DCPH1, UBR5, SERPINF1, FABP4, BUB1, KITLG, CDH11, ABCB7, SF3B1, SLC25A5,
CASP6, CDC14B, CDKN3, RANBP2, SNTB2, COPZ2, MATR3, SEPTIN10, DBF4B, ZNF587, IPO13, ANGPTL2, RBM25, TWSG1, ZBTB1, YWHAZ, PTCD3, POSTN, ECM2, CPE, NRN1, WEE1, NUP153, ARL5A, DHRS2,
PSD3, SNX7, USP7, PPP3CA, ALDH3B2, TCIM, SPATA6, EZR, KIF23, FERMT2, SFPQ, CPSF6, UTP18, PNN, ZNF273, AKAP1, PPP2R2D, FASTKD1, SS18, SYNJ2BP, ANKLE2, SRSF1, CDCA4, PAXBP1, KLHL3,
TFB1M, COL10A1, NUP210, ATRX, TSPO, DCLRE1C, MID1, ZNF721, RHOBTB3, CAV2, FZD1, REV1, FERMT1, SLC35A3, NEDD4L, SPARC, CDCA3, CEL, REEP5, PBRM1, GPRC5A, SGCE, SEPTIN8, IDH3A, MAP2K6,
NPIPB3, GNA13, MERTK, IPO7, IQCK, NFIB, TPD52, SDC2, PHF10, USP18, MAP3K2, TRAM1, MREG, GLT8D2, MYO1B, FBLN5, DARS1, ELOC, NCAPH, DIP2C, BPNT2, PLEKHF2, HSPA14, PEX7, LIMS1,
TACC2, STAU2, FBN1, METTL3, TYRP1, ZNF195, RNF138, ZNF665, DAB2, TCP1, TMEM70, CTNNAL1, IFT81, GOLGA2P5, IFI44L, PDCD6IP, UGP2, DDX3X, SNORA21, SWAP70, PRKD3, AGL, PLS3, ACSBG1, SELENOP,
RANBP9, ZNF395, SCIN, LRRC8E, ASPM, SUGCT

Decreased expression (225):
HMGCL, DDIT4, PARK7, EML3, FKBP2, RDH8, TRPV5, THAP3, SLC11A2, HSPA1A, UTS2, PEX14, IQSEC3, PPP1R15A, OGFOD3, CDC34, SLC15A2, THADA, ITGB1BP2, RPL22, TXK, ACP2, NADK, STYXL1, PPP1R17,
APTX, CYSLTR1, ABLIM3, PIAS4, DFFB, CYB5R1, MTHFSD, PPIE, PIM2, UROD, NPM3, SCARB1, ALDH4A1, CDK11A, SLC33A1, SPCS3, IL1B, INTS11, ZNF154, SARS1, TMEM151B, GPATCH3, ULBP1, ARHGEF2, CBFA2T3,
FASTK, YARS1, NAV3, RTF2, FTH1, TAF6, RGS2, SLC7A11, GNRHR, SLC8A2, ROS1, NUCB2, MYH3, MXD1, ABCC10, BTN2A3P, SERPINB2, SLC2A3, ATP2C1, FCN1, CALCB, PDIA3, FXR2, PTCD1, LMAN1L,
ALG12, RIPOR2, COL4A6, AMPD2, LGALS8, MANF, MIIP, CPN1, PLXND1, LILRA3, FSTL4, TJAP1, ASCC1, UBXN6, EPRS1, GP6, SIL1, PANK4, FUT1, GNS, CACNA2D3, GNPDA1, SYF2, SDF4, PLD3,
SLC35B1, PLAUR, ADGRV1, PHGDH, RANBP3, NLRP3, LUZP2, P2RX1, TBC1D17, NUCB1, KCNH2, LSM7, GYPA, HSPA1L, DRD5, KSR1, SYMPK, LRRC47, SEMA4A, ITGAL, IL24, SYT2, AURKAIP1, BRS3, NOC2L,
BABAM1, SHMT2, CYTIP, AKR7A2, TSC22D1, KLHL41, DRAP1, CD200, CAMTA2, MEST, BCAT2, EYA3, ELK1, DEFB4A, SELENOW, MICU1, MYG1, ADGRE3, PPBP, RPL11, EEF2, ZFAND3, UBB, DCTD, HIF1AN,
COTL1, TUBBP5, FANCG, DCTN1, BCL2A1, CEP104, TTN, CKM, SLC16A7, TMEM258, NOP53, PPCDC, MIA2, RFX3, ACTC1, GANAB, DAPK3, IFRD1, SLC43A1, NNAT, ACTA1, SLC3A2, CLCN1, LIMS2, ASCC3,
PTPRN, UPK3B, FAM174C, DNAJC13, GHRH, S100A12, SUPT4H1, LILRB2, BNIP3, AGRN, PYCR1, TAS2R16, PRKACA, SIGLEC6, SELL, EIF4EBP1, AOC4P, PRND, PHF24, ACP3, MAGEB3, MTUS2, GMEB2, RFPL3, EGFL7,
ANK1, KCNG1, ADAM3A, SLC25A11, CGREF1, TPD52L2, KLF8, MAGEL2, CETN1, ERP29, CUL7, XPOT, PGD, POMGNT1, DDOST, RIOK2, EIF4A2, MAN1B1, OTOR, ENO1, CD300C, TBXT, OARD1, DGKB, GYG1

Gene set: BRD-K34252131
